Organism: Homo sapiens
Source: Harmonizome dataset CM4AI KOLF21J CRISPRi Gene Perturbation Atlas
Set type: gene perturbation
Association: gene-gene perturbation associations by differential expression of gene A following perturbation of gene B
Measurement: gene expression by RNA-seq

Increased expression (234):
SLC35D3 PI16 PPBP FGL2 DCAF4L1 PRODH2 SOX14 SERPINE3 RRAD SGPP2 WT1 RXFP3 DNAJC5B DNAI2 FPR1 ARHGDIB TSSK4 CFHR3 XPNPEP2 TMEM212 CD5 LY86 NAPSA ASB12 ADAD2
MYOM3 RPEL1 SPACA5 SLC22A7 CFAP54 IL18R1 WAS EN2 TWIST1 OR4E2 NRSN1 SP6 TBATA SLC23A3 REN PTGER1 LCN12 TTLL2 F2 COPZ2 COL15A1 SPINK13 LRRC63 AMPD1 PCDHA8
LOC124901872 SPDYE9 VEGFD ERVW-1 CES4A GIPC3 ROPN1B PLN FMO1 BDKRB1 MYEOV ODAPH GARIN6 LRTM3 DRC5 CIMIP2C CIMIP7 PNMA6F PPIAL4H MAP3K4-AS1 IFT70A H3C14 MINDY4B FCMR TSPAN8
SMTNL1 PLCB2 MSX2 OR5B21 UROC1 LDHAL6B WNT11 TNFRSF19 TEX101 CLDN9 TUBA3D SLC12A3 PIWIL1 ATP4B TAF1L ABCA8 LEKR1 NDP ASIC3 WNT9B GDF9 OR2D2 BLNK CFAP99 MNX1
OR3A3 BTNL2 IL21R CAMK2B WFDC6 HAVCR1 SLC11A1 MAB21L1 APBB1IP LMOD3 EFCAB12 PIH1D2 KRT17 PCDHGA4 APOB KCNK2 ERICH4 OR56A3 KCNA6 CSTA TESPA1 KCNN4 TEX19 CD27 MYLK2
ERVV-1 SERPINB2 OTP DKK1 NPY2R GOLGA8M GALNTL5 PGR CA5A PLA1A CLIC5 ASTL LENEP CHRNA6 VSTM1 GLRB DLX5 CTSF ART1 ANKRD30A BSND NUTM2D NUTM2A PGM5 TMPRSS15
MAGEA10 SLC51B DDX4 RHAG TRPM2 GH1 TBC1D28 SERPINC1 LST1 IRX4 ICAM4 ICAM5 KIF12 AOC1 DBH PRSS57 OR51I2 CBFA2T3 TNS2 SPEF2 GCNT7 ZNF846 CYP4Z1 DIP2C SHISAL2B
RMDN2 UBAC2 XPNPEP1 C12orf60 LAMB2 MANF BAHCC1 H2AC21 SPMAP2L ACP3 CITED1 HOGA1 LRRC55 CEMIP2 CEP290 TMEM235 TMEM54 ZNF670 ZHX2 DPYS RASSF10 SHANK3 OSGEP PLCB1 PABPC5
IZUMO1 MYOM1 MECP2 FAM219A MTMR1 SRGAP1 PA2G4 STYXL1 ANKRD11 MLKL MRPS28 PYGB MMP24 C1QL1 CADM4 AS3MT FBXL18 RIBC2 PRCC LYRM9 KDELR3 PTPRT APP SHANK2 PHYHIP
TMEM203 FBXL7 SHISA6 EXTL2 SIL1 SGPP1 PPP3CA SEPTIN1 FRS2

Decreased expression (103):
NPIPA5 GRIK3 ATAD3C KLK14 SFTPD SNAP25 CYGB MELTF PRKRIP1 BRICD5 PDE1B ADAMTS15 C17orf78 CSNK2A3 EBI3 EFCAB9 EDN1 C2orf80 TTLL9 NPPA SYTL5 SIGLEC15 IQCN SLC25A34 LGALS14
FLRT3 TCAP ATP5F1B WDR64 CRHBP PCDHB10 SAMD15 LRRK2 ABCB1 CCDC121 ZCCHC8 AP5S1 TSGA10IP CYP2B6 LRIF1 PLAC1 EIF3A HNRNPA1L2 EI24 RPS12 SRBD1 RRAGC GLS2 PIK3R3 OTUD3
BFAR AASDH YY1AP1 ENTPD4 RPS3 LRRN3 PCED1A HACL2 TMEM70 NIN RNF126 SLC35C1 ACRV1 NUDT2 HCN2 OGFOD2 SYT13 ZNF629 NUBPL MYL6 TSLIG2 PCYT1B CTSB OAF ADAM33
CHFR PSME1 PIERCE1 SEH1L TMEM200B NACA ANKRD53 CORT LDB3 FAM110C FES TOP3A IPO5 ZNF93 ILK RPS15A KIAA0930 ID2 LSM6 ZFHX2 ZNF892 SNRPF SAP30BP MT1G LSM1
N4BP3 FIP1L1 PDCD7

Gene set: WDR90
WD repeat domain 90.  (NCBI Entrez Gene Database, 197335)
